Organism: Homo sapiens
Source: Enrichr library Sciplex Drug Perturbation Signatures 2025
Set type: genes differentially expressed after treatment with a drug or compound
Resource: https://jaspar.elixir.no/

Up-regulated or higher (499):
ABCF2 ABHD3 ACER3 ACOT13 ACSL4 ACSM3 ACYP2 ADAM17 ADAMTS14 ADAR ADGRV1 AFDN AKAP9 ALDH1A2 ALS2 ANGPT1 ANK3 ANKIB1 ANXA11 APBA2 AQR ARHGAP12 ARHGAP15 ARHGAP21 ARHGAP6
ARHGEF12 ARHGEF2 ARID1A ARID1B ARL15 ARL8B ARPC5L ASCC3 ASH1L ASH2L ASPM ASXL2 ATF5 ATG10 ATP11C ATP13A3 ATP5F1E AVL9 B4GALT5 BABAM2 BAZ2B BBLN BBX BCAS3 BCL2L1
BCL2L13 BMP2K BRD9 BTNL9 C1GALT1 C2CD2 CALR CAMTA1 CARD11 CARS2 CBFA2T3 CBR4 CCDC125 CCT5 CCT7 CD3D CD46 CDC42BPA CDCP1 CDK1 CDK6 CELF1 CENPK CENPP CEP104
CEP350 CEP72 CERT1 CFDP1 CGGBP1 CHFR CLIC1 CLOCK CLYBL CMBL CMC2 CMIP CNKSR3 COA1 COG1 COP1 COX4I1 CPED1 CPOX CRK CSMD1 CSNK1A1 CTCFL CTDSP1 CTSD
CTTN CYCS CYRIB DARS1 DCHS2 DCP1A DCP2 DDX23 DDX56 DEK DENND5A DENR DFFA DGCR2 DHCR7 DHX32 DLGAP3 DMD DMXL1 DNAJB14 DNAJC1 DNAJC11 DNAJC6 DNM2 DNMT1
DOCK11 DPH6 DRC8 DST DTL ECI1 EEF1D EGFL7 EGLN1 EIF2AK1 EIF2AK4 EIF2S1 EIF3A EIF3I EIF4B EIF5AL1 ELAPOR2 ELP3 ENOSF1 ENPP3 ERMP1 EXOC4 EXOC6 EXPH5 EZR
FAM117A FAM184A FAM20B FANCI FAT1 FBXL17 FBXO11 FBXO34 FBXO42 FCHSD2 FKBP15 FRYL FTH1 FTL FYCO1 GALK2 GAPDH GDAP2 GDF15 GLG1 GLYAT GMDS GNGT1 GNPDA1 GOLM2
GOLPH3 GRTP1 GSDME GSE1 GSTO1 GTF2I GTF2IRD1 H1-10 HBG1 HDAC1 HECTD1 HEPH HERC2 HERC4 HEXB HIC2 HMGB1 HSD17B10 HSDL2 HSPD1 ICE2 IER2 IKBKB ILF3 INO80
INO80D INTS10 IQGAP2 ITGB1 ITPKA KAT2B KCNK5 KDM4B KIAA1958 KIF2A LAMP2 LAPTM5 LARP1 LATS1 LBR LCOR LDAH LDHA LGR4 LIMS1 LONP2 LRCH3 LRP8 LRRFIP2 LSG1
LUC7L3 LYL1 LYN LYPLA1 LYPLAL1 MACF1 MAP2K1 MAP3K20 MAP4K4 MAP4K5 MAPK1 MARCKSL1 MAST2 MBD4 MBNL1 MCM4 MDN1 MED13 MEIOB MFSD12 MGA MGAT5 MICU1 MIS18BP1 MNAT1
MORC3 MPHOSPH9 MSH3 MSI2 MUSK MYO18B MYO1F MYO9A NACC1 NCOA1 NDUFAF2 NDUFV3 NEDD4 NF1 NFIB NGLY1 NIBAN1 NOP58 NPEPPS NPLOC4 NRIP1 NSD2 NSD3 NUCB1 NUCKS1
NUDC NUDT3 NUMB NVL ODR4 OGT OSBPL8 OTUD5 OXSR1 P4HA1 PACSIN2 PAFAH1B1 PALS1 PAN3 PANK2 PAPOLA PARD3B PCNX4 PDE4D PDIA3 PDPR PDSS2 PDXK PEX26 PHF20
PHF3 PHLPP1 PHTF2 PI4KA PIKFYVE PKN2 PLAGL1 PLOD1 PNISR PNPLA8 POFUT1 POFUT4 POLE POLR2L POLR3H POTEF PPFIA1 PPIL2 PPM1H PPP1R16B PPP1R7 PPP1R9B PPP4R3B PPP6R3 PRAME
PRKCB PRKDC PRKRIP1 PRP4K PRPF8 PRR11 PRRC2B PRRC2C PUM3 PUS7 QPRT RAB10 RAB8B RAD17 RANBP2 RBBP6 RBBP8 RBL1 RBM15 RBM20 RBM39 RCOR1 RERE REXO4 RFX3
RHOBTB3 RNF138 RNF157 RNF19A RPL12 RPL14 RPS2 RPS29 RPS5 RPS9 RPSA RSRC1 RSRP1 RTN3 SAMD8 SASH1 SATB2 SCAF11 SCD SCMH1 SCN9A SEC24C SEPTIN6 SET SFMBT2
SFPQ SFSWAP SH3BGRL SHLD2 SHQ1 SKP1 SLC19A1 SLC35D1 SLC35F5 SLC38A7 SLC39A11 SLC39A3 SLC6A4 SLC7A6 SLCO2B1 SMARCC1 SMARCC2 SMCHD1 SNRPC SNX29 SNX4 SORBS1 SOSTDC1 SPAG9 SPCS3
SPG7 SPOP SPTBN1 SRFBP1 SRP54 SRP72 SRRM1 SSBP3 SSR2 ST3GAL2 ST6GAL1 ST8SIA6 STAT5A STON2 STRBP STXBP5 SUZ12 SYNGAP1 TAF15 TALDO1 TASP1 TBC1D5 TBK1 TCF25 TCF7L2
TGOLN2 THOC2 THRAP3 TIPRL TLE5 TMCO1 TMEM131 TMEM33 TMOD3 TNIK TOPBP1 TP53 TP63 TPP2 TPR TPX2 TRAM2 TRAPPC9 TRIM24 TRIM28 TRIM33 TRIM4 TRIM56 TRIP12 TRIR
TRMT11 TRNAU1AP TTBK2 TUBA1B TXNIP TYW1B UBB UBE2D2 UBE2G1 UBE2L3 UBE3C UBQLN1 UBR4 UBXN4 UGGT1 UIMC1 UNC13D UNK UQCR11 USP20 USP34 VASP VIM VPS41 VPS72
WDPCP WDR27 WDR33 WDR70 WDR76 WNK1 XIAP XPO5 XPO6 XXYLT1 YIPF4 YLPM1 YME1L1 YWHAZ ZCCHC17 ZCCHC7 ZMIZ1 ZNF124 ZNF146 ZNF212 ZNF217 ZNF346 ZNF426 ZZZ3

Down-regulated or lower (500):
AAGAB ABCB7 ABHD18 ABHD2 ACACA ACAP2 ACOD1 ACSS2 ADAMTS3 ADCY8 AFF1 AGAP1 AGO2 AGPAT3 AGPAT5 AHDC1 AIG1 AK1 ALKBH5 AMBRA1 ANK1 ANKLE2 ANKRD17 AP1G1 AP3B1
ARB2A ARHGAP11B ARHGAP24 ARIH1 ATAD3A ATP1B3 ATP6V0A2 ATP6V1A ATP6V1E1 ATRN ATXN2 BAZ2A BCR BMPR2 BPTF BRAF BRD4 BRIP1 BUB1 CAB39 CAPNS1 CARS1 CBX5 CCDC12 CCDC88A
CCT3 CD2AP CD44 CD81 CDC73 CEBPZ CENPB CENPC CENPF CEP162 CEP170 CEP192 CEP295 CERS6 CFAP161 CFAP251 CFH CHD4 CHD7 CHD9 CHKA CHMP4B CHORDC1 CKAP5 CLCN6
CLINT1 CLNS1A CLTC CNNM2 CNOT1 CNOT10 CNOT4 COA7 COMT COPG2 CORO2A COX8A CR1L CRADD CREB3L1 CREB5 CSNK2A2 CTNNA1 CTR9 CTSC CUL5 CWC27 CXXC5 CYB5R4 DCTN2
DDX10 DDX46 DENND1A DENND4A DGLUCY DIAPH3 DLG1 DNA2 DNAH14 DNPEP DROSHA DSCAM E2F3 ECPAS EIF3M ELL2 ELOF1 ELOVL5 ELP2 ELP4 ENKUR ENO1 ENSA EPB41 EPHB6
EPS15 ERBIN ERI3 ESRRB ETF1 EXT1 EYA3 FAM168A FAM178B FAM222B FANCC FAR1 FBXL13 FBXL5 FBXO28 FBXO46 FBXW11 FBXW8 FGD6 FGF13 FHIT FLT1 FNBP4 FOXRED2 FXR1
GAB2 GABRG3 GALNT2 GALNT5 GAPVD1 GATAD2A GFPT1 GIT2 GMCL1 GMEB1 GMPR GOLGA2 GPBP1 GPBP1L1 GPCPD1 GPR75-ASB3 GSPT1 GSR H2AC6 H2AZ2 HAUS8 HDAC2 HDAC7 HDAC8 HDLBP
HIP1 HNRNPU HOMER2 HOOK2 HP1BP3 HS2ST1 HSPA4 HSPA9 HYCC1 HYCC2 IARS2 ILRUN IMMP2L INTS7 INTS8 INTS9 IPO9 ITFG1 JARID2 JMJD1C JUP KANSL1 KAZN KCNMB3 KDM1A
KDM2A KDM3A KDM4C KDM6A KIF1B KIF20B KIF5B KLF6 KMT2A KNL1 KPNA4 KRT18 KRT8 LAMTOR1 LARP4 LARS2 LEF1 LEPROT LNX1 LPIN1 LRBA LRRC4B LTBP1 LTN1 LUC7L
MAN1A1 MAP3K5 MAP4 MAP4K3 MAPKAP1 MAPRE2 MARCHF3 MARCHF7 MCAM MCEE MCU MDM2 MED12 MEF2C MEIS2 MICAL2 MICAL3 MITF MKNK2 MLLT10 MLXIP MOB1B MOB3B MON2 MPC1
MRPL13 MTCL2 MTF2 MTM1 MTMR3 MTX2 MVD MYCBP2 MYO18A MYO19 MYO1D MYO1E MYO3B MZT2A NAA15 NAE1 NARS2 NCAM2 NCAPH NCOA4 NEDD4L NFE2L2 NFIA NHP2 NLK
NME7 NMU NPM1 NR2F2 NR3C1 NR6A1 NRAS NRDC NSD1 NSMCE2 NT5C2 NUDT5 NUP210 NUP214 NUSAP1 OGA OLA1 OSBPL3 OXR1 PAFAH1B2 PARK7 PCDHB11 PCED1B PCNT PDXDC1
PEMT PFKFB3 PHF21A PICALM PIP5K1B PISD PITX1 PKIB PKP4 PLCL1 PLD3 PLEKHA5 PMEPA1 PPA2 PPARD PPHLN1 PPIB PPM1E PPM1G PPP2R5E PPP4R1 PPP6R2 PRELID2 PRMT9 PROC
PROS1 PRRC2A PSMD5 PSME4 PTK2 PTPN12 PTPRB QRICH1 RAB3GAP1 RAB5A RAB6A RAB7A RABGAP1L RACK1 RAPGEF2 RB1CC1 RBM14-RBM4 RBM4 RBMX REV3L RFX2 RFX7 RHEB RHOT1 RNF149
RNF168 RNMT RORA RPL19 RPL22 RPL34 RPS28 RPS3 RRAS2 RREB1 RUNX1 RUVBL1 RYR1 SCAND3 SCLT1 SEC13 SEC14L1 SELENOI SENP7 SEPTIN9 SERF2 SERPINA2 SERPINB9 SESN2 SETD2
SFXN5 SGMS1 SH2B3 SH3BP5 SIK3 SIRT2 SLA2 SLAIN2 SLC22A4 SLC25A12 SLC25A21 SLC25A33 SLC25A40 SLC2A3 SLC35D4 SMIM44 SMPD4 SMYD3 SNAPC3 SND1 SNRPD2 SNW1 SNX3 SNX6 SOX5
SOX6 SPG11 SPIDR SPIRE1 SPRED2 SPTLC2 SRPK2 SS18 SSH2 STAT2 STAT3 STAT5B STIL STT3B STX12 SUCLG2 SUPT3H SUPT6H TAC4 TAF4B TAFA2 TANC2 TANGO2 TBC1D32 TBC1D7
TBL1XR1 TCAIM TCF12 TFDP2 TFR2 TGFBR3 TIMM23 TIMP1 TJP1 TLN1 TMC6 TMEM108 TMEM161B TMEM181 TMEM245 TNFAIP8 TNKS TNPO2 TPM4 TRPC4AP TSC22D2 TTC27 TTI1 TTLL10 TUBD1
TUSC3 TXNL4A TYK2 TYW1 UBAP2 UBE2D3 UBE2E3 UBE2J2 UBE2K UBE4B UBN2 UCK2 UFD1 UPF3A USP32 USP33 USP47 USP48 UVRAG VHL VMP1 VPS13D VPS36 VPS54 VTI1A
WWC2 WWOX XPO1 XRN1 YARS1 ZBTB35 ZC3H3 ZC3H8 ZC3HC1 ZDHHC14 ZEB2 ZER1 ZFAND3 ZFAND6 ZFPM2 ZFYVE28 ZNF160 ZNF326 ZNF518A ZNF609 ZNF652 ZNF804A ZNHIT6 ZRANB3 ZYG11A

Gene list: K562 AURORA A INHIBITOR I 10NM 24H
